Abiraterone acetate_NCI-H1792
Homo sapiens, Harmonizome dataset Tahoe Therapeutics Tahoe 100M Perturbation Atlas

Abiraterone acetate perturbation in NCI-H1792 cell line (Tahoe Therapeutics)

Set type: drug perturbation
Association: gene-drug perturbation associations by differential expression of gene following drug perturbation
Measurement: gene expression by RNA-seq

Increased expression (100):
IGFBP3, NDRG1, GRB10, FN1, MEF2A, PCBP2, UBR5, RBPJ, HSP90B1, ITPR1, FAM13A, AKAP12, ERO1A, P4HB, UBA6, SLC6A6, RUNX2, TRIO, PIAS2, ABCA1, HMGA2, MAP4K4, FHIP1A, FTH1, PSD3,
JARID2, VEGFA, SDK1, PDIA3, CD109, EIF4H, ATP13A3, ZEB2, MRPS6, MYO1B, NUP58, SIK3, FLNB, MYH9, SRRM2, PARP8, SETD5, COPA, SRP54, NFAT5, HILPDA, LRRFIP1, MIDEAS, PPP1R15A, ARRDC3,
BNIP3L, GOLGA4, RPL3, KMT2C, NCOR2, OPTN, RAB8B, DYRK1A, NGLY1, SNX9, CABIN1, RABGEF1, AGAP1, LOC112694756, GNPDA1, KCNMA1, NPAS2, WAC, SEC23A, ZMIZ1, CDC73, HELZ, EGFR, PTPN12, KTN1,
PGM3, ZNF292, AP1G1, HIVEP2, HUWE1, SEMA3A, KCMF1, TFG, EEF2, FNDC3B, PLEKHA1, APLP2, GALNT18, PHLDA1, PAG1, JMJD1C, HYOU1, SF3B1, RNF145, PTPRJ, OXSR1, DTNA, GPRC5A, NFE2L1, P4HA1

Decreased expression (100):
- GAPDH (glyceraldehyde-3-phosphate dehydrogenase)
- VIM (vimentin)
- HSPA5 (heat shock protein family A (Hsp70) member 5)
- TMSB10 (thymosin beta 10)
- FTL (ferritin light chain)
- MT2A (metallothionein 2A)
- RPLP1 (ribosomal protein lateral stalk subunit P1)
- NAMPT (nicotinamide phosphoribosyltransferase)
- IER3 (immediate early response 3)
- TPT1 (tumor protein, translationally-controlled 1)
- PDE4D (phosphodiesterase 4D)
- RPS24 (ribosomal protein S24)
- RPL32 (ribosomal protein L32)
- RPS19 (ribosomal protein S19)
- PTMA (prothymosin alpha)
- SLC38A1 (solute carrier family 38 member 1)
- EIF1 (eukaryotic translation initiation factor 1)
- CD55 (CD55 molecule (Cromer blood group))
- RPLP2 (ribosomal protein lateral stalk subunit P2)
- NCOA7 (nuclear receptor coactivator 7)
- RPS29 (ribosomal protein S29)
- RPL23 (ribosomal protein L23)
- CD44 (CD44 molecule (IN blood group))
- SIPA1L1 (signal induced proliferation associated 1 like 1)
- RPS21 (ribosomal protein S21)
- RPLP0 (ribosomal protein lateral stalk subunit P0)
- COXFA4L3 (cytochrome c oxidase associated subunit FA4L3)
- RPL34 (ribosomal protein L34)
- RPS8 (ribosomal protein S8)
- SOD2 (superoxide dismutase 2)
- RPL35A (ribosomal protein L35a)
- RPL19 (ribosomal protein L19)
- KDM3A (lysine demethylase 3A)
- RPL11 (ribosomal protein L11)
- IMMP2L (inner mitochondrial membrane peptidase subunit 2)
- RPS16 (ribosomal protein S16)
- RBMS3 (RNA binding motif single stranded interacting protein 3)
- PTGS2 (prostaglandin-endoperoxide synthase 2)
- ZBTB20 (zinc finger and BTB domain containing 20)
- RPL12 (ribosomal protein L12)
- RPS6 (ribosomal protein S6)
- NAP1L1 (nucleosome assembly protein 1 like 1)
- CCNI (cyclin I)
- S100A10 (S100 calcium binding protein A10)
- RPS5 (ribosomal protein S5)
- TMSB4X (thymosin beta 4 X-linked)
- HIF1A (hypoxia inducible factor 1 subunit alpha)
- RPS23 (ribosomal protein S23)
- RPL37A (ribosomal protein L37a)
- RPS13 (ribosomal protein S13)
- OSMR (oncostatin M receptor)
- RPS25 (ribosomal protein S25)
- RPL7A (ribosomal protein L7a)
- TAF1D (TATA-box binding protein associated factor, RNA polymerase I subunit D)
- TFPI2 (tissue factor pathway inhibitor 2)
- USP34 (ubiquitin specific peptidase 34)
- SRGN (serglycin)
- RPS11 (ribosomal protein S11)
- VDAC1 (voltage dependent anion channel 1)
- RPL31 (ribosomal protein L31)
- RPL36 (ribosomal protein L36)
- RPL38 (ribosomal protein L38)
- PARP14 (poly(ADP-ribose) polymerase family member 14)
- PNRC1 (proline rich nuclear receptor coactivator 1)
- YBX3 (Y-box binding protein 3)
- EFNA5 (ephrin A5)
- BPTF (bromodomain PHD finger transcription factor)
- RPL28 (ribosomal protein L28)
- BASP1 (brain abundant membrane attached signal protein 1)
- SLC25A37 (solute carrier family 25 member 37)
- UMAD1 (UBAP1-MVB12-associated (UMA) domain containing 1)
- RPL4 (ribosomal protein L4)
- TBC1D5 (TBC1 domain family member 5)
- DNAJC1 (DnaJ heat shock protein family (Hsp40) member C1)
- MAGI2 (membrane associated guanylate kinase, WW and PDZ domain containing 2)
- RPL27A (ribosomal protein L27a)
- TM4SF1 (transmembrane 4 L six family member 1)
- RPL30 (ribosomal protein L30)
- RPS12 (ribosomal protein S12)
- RHOBTB3 (Rho related BTB domain containing 3)
- MYO9A (myosin IXA)
- ARHGAP5 (Rho GTPase activating protein 5)
- STAT1 (signal transducer and activator of transcription 1)
- TMTC2 (transmembrane O-mannosyltransferase targeting cadherins 2)
- GPHN (gephyrin)
- NPM1 (nucleophosmin 1)
- RPL5 (ribosomal protein L5)
- UBC (ubiquitin C)
- AP3B1 (adaptor related protein complex 3 subunit beta 1)
- RPL37 (ribosomal protein L37)
- MBD5 (methyl-CpG binding domain protein 5)
- RPS15 (ribosomal protein S15)
- GNAS (GNAS complex locus)
- GCC2 (GRIP and coiled-coil domain containing 2)
- SMAD3 (SMAD family member 3)
- CDH2 (cadherin 2)
- KYNU (kynureninase)
- ANKRD28 (ankyrin repeat domain 28)
- SP100 (SP100 nuclear body protein)
- FNBP1 (formin binding protein 1)
